BRD-K90524085_-666_MCF7_24.0_h_10.0_um
Homo sapiens, Harmonizome dataset LINCS L1000 CMAP Signatures of Differentially Expressed Genes for Small Molecules

Set type: small molecule perturbation
Association: gene-small molecule associations by differential expression of gene following small molecule perturbation
Measurement: gene expression by L1000 assay

Increased expression (25):
- AQP3 (aquaporin 3 (Gill blood group))
- CAMK2N1 (calcium/calmodulin dependent protein kinase II inhibitor 1)
- CCN1 (cellular communication network factor 1)
- CCN2 (cellular communication network factor 2)
- CD1E (CD1e molecule)
- CD40 (CD40 molecule)
- CPB1 (carboxypeptidase B1)
- DHRS3 (dehydrogenase/reductase 3)
- FGFR2 (fibroblast growth factor receptor 2)
- HDAC9 (histone deacetylase 9)
- HSPA1A (heat shock protein family A (Hsp70) member 1A)
- LGALS3BP (galectin 3 binding protein)
- LXN (latexin)
- MAFF (MAF bZIP transcription factor F)
- MMP7 (matrix metallopeptidase 7)
- NEDD9 (neural precursor cell expressed, developmentally down-regulated 9)
- NNMT (nicotinamide N-methyltransferase)
- NPTX2 (neuronal pentraxin 2)
- PDE4B (phosphodiesterase 4B)
- PLIN2 (perilipin 2)
- PSAT1 (phosphoserine aminotransferase 1)
- RGCC (regulator of cell cycle)
- RHOBTB3 (Rho related BTB domain containing 3)
- THBS2 (thrombospondin 2)
- VCAM1 (vascular cell adhesion molecule 1)

Decreased expression (11):
- TFF3 (trefoil factor 3)
- AHNAK (AHNAK nucleoprotein)
- PODXL (podocalyxin like)
- LDLR (low density lipoprotein receptor)
- MYO6 (myosin VI)
- DSP (desmoplakin)
- 1060P11.3
- WDTC1 (WD and tetratricopeptide repeats 1)
- RAD51C (RAD51 paralog C)
- KPNB1 (karyopherin subunit beta 1)
- DDX3Y (DEAD-box helicase 3 Y-linked)
